Organism: Homo sapiens
Source: Harmonizome dataset NIBR DRUG-seq U2OS MoA Box Gene Expression Profiles
Set type: drug perturbation
Association: gene-drug perturbation associations by differential expression of gene following drug perturbation
Measurement: gene expression by RNA-seq

Increased expression (9):
- APRT (adenine phosphoribosyltransferase)
- RPS27 (ribosomal protein S27)
- UBA52 (ubiquitin A-52 residue ribosomal protein fusion product 1)
- LDHB (lactate dehydrogenase B)
- MYL2 (myosin light chain 2)
- UBC (ubiquitin C)
- C19orf33 (chromosome 19 open reading frame 33)
- IFI27L2 (interferon alpha inducible protein 27 like 2)
- ELOB (elongin B)

Decreased expression (1):
- SNX3 (sorting nexin 3)

Gene set: OE-04-VO07_1uM
Dose=1uM, 2-(4-isopropylphenyl)-7-methoxy-1-(2-methoxyethyl)-5-((2-(methylsulfinyl)pyridin-3-yl)methyl)-4-(trifluoromethyl)-1H-benzo[d]imidazole, Calcium-Sensing Receptor (CaSR) Antagonists targeting CASR (Novartis, 24753707)
Link: https://pubchem.ncbi.nlm.nih.gov/compound/24753707
